Organism: Rattus norvegicus
Source: Enrichr library TG GATES 2020
Set type: genes differentially expressed in rat or human cells and tissues after a compound
Resource: https://toxico.nibiohn.go.jp/english/

Genes (51):
Nceh1, Clec4m, Gadd45g, Lss, Thrsp, Cyp1a1, Pdzrn3, Aldh1b1, LOC102546432, Impa2, Scn1b, Pklr, Irak1bp1, Zfp593, Prpf4b, Rtp4, Ptpn4, Pnpla3, Ythdf2, Ifit3, Acaca, Tm7sf2, Fasn, Tom1l2, Cimap1b,
Pilra, Eif4ebp3, Asns, Prickle1, Dixdc1, Morc4, Me1, Myof, Slc16a10, Sqle, Cyp1a2, Rnf152, Dapk1, Scd, Atxn7l1, Elovl6, Idi1, Cyfip2, Spink1, Acot3, Ccdc167, Ccl26, Clic2, Cxcl14, Ddhd1,
Nupr1

Gene list: 24hr cimetidine
